Norethindrone-0.08 mg/kg in Corn Oil-Rat-Liver-0.25d
Rattus norvegicus, Enrichr library DrugMatrix

Set type: genes differentially expressed in rat or human cells and tissues after a compound
Resource: https://ntp.niehs.nih.gov/drugmatrix/

Up-regulated or higher (294):
A2m, Abtb2, Acadm, Acly, Acsl4, Acss2, Adam10, Adamtsl4, Adh1c, Adora1, Ak3, Akr1c14, Akr1d1, Alad, Alb, Alcam, Anapc2, Ang, Aox1, Ap2b1, Apc, Apcs, Apoe, Arg1, Arhgap8,
As3mt, Asic3, Atp6v1c1, B3gnt7, Baat, Babam2, Banf1, Bola1, Bri3, Btf3, C1qc, C3, C9, Capn9, Ccng1, Cd302, Cdo1, Cdv3l1, Ces1c, Cfi, Chrna1, Cib2, Cldn3, Col18a1, Col4a1,
Comt, Cops2, Cox7b, Cp, Cpb2, Cpn1, Creg1, Csad, Cstb, Ctsl, Cyb5a, Cyp17a1, Cyp1a2, Cyp2c22, Cyp2e1, Cyp4f6, Cyp51, Degs1, Dgat2, Dio1, Uox, Dus1l, Eef1b2, Egfr, Eif2s1,
Eif2s2, Eif3h, Enpp2, Ephx1, Esd, Fabp1, Fetub, Flna, Folr1, Fth1, Furin, G0s2, Gadd45a, Gatad2b, Gck, Gda, Ghdc, Glyatl2, Gnb1, Gpr176, Grem1, Grm7, Gsta3, Hacl1, Hal,
Herpud1, Hmgcr, Hmgcs1, Hmgn1, Hsd17b2, HSD3B, Hspa8, Hspb3, Hspe1, Iah1, Iars1, Ibsp, Idi1, Ilk, Isca2, Itih3, Itih4, Ivns1abp, Jagn1, Katnbl1, Kcna2, Khk, Klf9, Pnp, Klkb1,
Kmo, Kti12, Lage3, Leng9, Lman1, Lrpap1, Lss, Manf, Map2k5, Mapk14, Mat1a, Mbl1, Mgst1, Mobp, Mrpl18, Mrpl42, Mrps5, Msmo1, Msrb1, Mtarc2, Mtss1, Mvd, Mvk, Naxe, Ncl-ps1,
Ndufb11, Ndufb7, Nedd4, Nit1, Nit2, Nme3, Npc2, Nptxr, Npy1r, Nr0b2, Nr1i2, Nradd, Nsa2, Ntaq1, Nudt4, Nupr1, Pah, Pde2a, Peli1, Perp, Pfdn1, Pfkfb1, Pgap6, Phpt1, Pigr,
Pitpnb, Pkn3, Pkp2, Pmvk, Polg2, Polr2i, Pon1, Prdx2, Prdx4, Psmb3, Psme3ip1, Ptgis, Ptpn7, Puf60, Pxmp2, Rai14, Ran, Rarres2, Rbbp7, Rbm25l1, Rbp1, RGD1309362, RGD1561181, RGD1565157, RGD1565889,
Rida, Rnd2, Rnf5, Rnls, Rpl10, Rpl10a, Rpl21, Rpl23, Rpl29, Rpl32, Rps11, Rps15, Rps19, Rps20, Rps3a, Rps6, Rrp7a, RT1-Da, Sar1b, Sc5d, Scarb1, Sccpdh, Scp2, Sdc2, Sdf2l1,
Sec11a, Selenop, Serpina3c, Serpina3m, Serpina3n, Serpind1, Shmt2, Slc10a1, Slc17a5, Slc25a10, Slc25a33, Slc25a4, Slc2a2, Slc38a4, Slc66a2, Slc6a13, Slc6a18, Slc7a12, Slc7a9, Slco2b1, Slpi, Slurp1, Snw1, Sod1, Sparc,
Spcs3, Spon2, Spp2, Srrm2, Stap2, Stat3, Stmn1, Stmp1, Sult1b1, Sult2a1, Syt11, Tacr1, Tceal9, Tcp1, Timm8a1, Tln2, Tmem126a, Tmem150a, Tmem176a, Tmem256, Tmpo, Tnfsf12, Trnt1, Txn1, Ugp2,
Ung, Urah, Uso1, Usp2, Usp3, Vamp4, Vkorc1, Vps29, Vps33b, Vps51, Wdr12, Wfdc2, Xirp1, Zeb1, Zfand6, Zfp354a, Zfp536, Zfp787, Zp3

Down-regulated or lower (306):
Auh, Ccl6, Atp5f1a, Slc25a25, Ybx3, Upb1, Insig2, Copa, Zfp36, Mrps33, Lhpp, Mrps25, Pck1, Atp5mc3, Cops6, Maob, Vegfa, Pop5, Chchd3, C8b, Ndufs2, Pkdcc, Pgrmc1, Enpep, Macrod1,
Sypl1, Rmnd5a, Exosc4, Tspan31, Calm3, Ca3, Pacc1, Rps10, Ppp1cb, Mfn2, Cdc50a, Pts, Gc, Mgat4b, Fbxo9, Atosa, Nipsnap1, Sdhd, Ephx2, Chmp5, Mrps23, Vmp1, Vtn, Hsd17b6, Bcas2,
Depp1, Tsku, Desi2, Ammecr1l, Zfhx4, Akr1a1, Rcbtb2, Hypk, Stard7, Cth, Gbe1, Aasdhppt, Tars1, Fabp7, Retsat, Micos10, Apoa5, Psmd11, Krcc1, Chpt1, Abcb11, Rexo2, Smad5, Osgin1, Ces1e,
Ndufa3, Dcxr, Pgam1, Hrg, Pnrc1, Decr1, Fkbp1a, Azgp1, Lhfpl3, Mal2, Proc, Cbs, G6pc1, Ssr3, Rpsa, Adi1, Cyp3a23-3a1, Smpd1, Hrk, C4bpa, Acads, Apoa2, Ece1, Ftcd, Aldh6a1,
Ceacam1, Nedd8, Dnaja2, Nrep, Arf4, Lypla2, Sigmar1, Atp5f1d, Glul, Anp32a, Pgk1, Adprs, Ldhal1, C2, Tmbim6, Cdipt, Cycs, Id2, Orm1, Nme2, Ppa1, Nipsnap3a, Pgrmc2, HIAT1, Sft2d1,
Hao2, Gstm1, Tm9sf1, Mif, Glod5, Psma1, Gk, Plbd2, Psmb7, Hspa5, Slc25a3, Tmem205, Tsen34, Serp1, Arhgef19, LOC120101643, Fmo1, Urod, Gckr, Haao, Gnmt, Ebpl, Atp5f1c, Dpyd, Prodh2,
Me1, Hp, Rdh7, Selenoi, Ei24, Rad23b, Echdc2, Dnajc9, Fzd5, Ppp1r3c, Naxd, Ndufa10l1, C1qb, Arf5, Cisd1, LOC302085, Crem, Cpeb4, Atp5pb, Ankrd13c, Tspan12, Selenof, SULT1C1, Tmed2, Cul3,
Smim14, Grpel1, C1qbp, Slc22a18, Csrp1, Psme1, Gstt3, CES5, Kdelr2, Dnaaf9, Rpl39, Timm23, Adora3, Tst, Cela1, Cyp2c11, Oaf, Slc34a2, Trappc13, Hmga2, Gchfr, Pecr, Akr7a3, Ttc13, Acaa2,
Srsf5, Tubb4b, Acox2, Ndel1, Pkig, Pcbp1, Stac3, C10h5orf15, Emc10, Rnf8, Gars1, RGD1564906, Ssr2, Prdx1, Dhtkd1, Ltap1, Litaf, Ubl3, Cyp3a18, Ndufb8, Swi5, Pttg1ip, LOC679725, Clta, Slc22a1,
Hibadh, Rpl6, Etfb, Bkgd, Pdia4, Snx3, Atp5mc1, Crym, Ndufs7, P4hb, Bckdhb, Lrp1, Ugdh, Cyp8b1, Ndufa5, Cxcl12, Kynu, Trappc6a, Pyroxd2, Afg3l2, Acp2, Rnf10, Sdhb, Kank1, Crot,
Nfe2l2, Cltc, Mpc1, C13h1orf115, Gamt, Mxd4, Ahcy, Tpt1, Clpx, Uqcrc2, Slc16a1, Cavin3, Ier2, Ndfip1, Tat, Hhex, Apoa1, Sod2, Cmpk1, Dlc1, Tm9sf2, Ethe1, Hadh, Pemt, Bach1,
Skap2, Mpst, Tram1, Rpl12, Popdc2, Cyp2a2, Dnpep, Tmed9, Kctd6, Bsg, Cideb, Mrpl16, Rps8, Fads1, Ldha, Mdh2, Cfl1, Sult1e1, Acta2, Cox5a, Pdia3, Phb2, Prph, Galnt11, Gjb1,
Zfp36l1, Sert1, Laptm4b, Rab5if, Cyp7a1, Nlgn2
